Set: CRCGN016_MCF10A.TP53.M_24H:H15
Species: Homo sapiens
Database: Harmonizome dataset Carcinogenome Chemical Perturbation Carcinogenicity Signatures
Description: barium chloride dihydrate 11.33 um perturbation at 24 h in MCF10A.TP53.M (Carcinogenome)
Set type: small molecule perturbation
Association: gene-small molecule perturbation associations by differential expression of gene following small molecule perturbation
Measurement: gene expression by L1000 assay

Increased expression (39):
- FKBP14 (FKBP prolyl isomerase 14)
- CRELD2 (CRELD disulfide isomerase 2)
- TBX2 (T-box transcription factor 2)
- CXCR4 (C-X-C motif chemokine receptor 4)
- GATD3 (glutamine amidotransferase class 1 domain containing 3)
- KDM5D (lysine demethylase 5D)
- HBA1 (hemoglobin subunit alpha 1)
- DDX3Y (DEAD-box helicase 3 Y-linked)
- EIF1AY (eukaryotic translation initiation factor 1A Y-linked)
- VGLL4 (vestigial like family member 4)
- HBB (hemoglobin subunit beta)
- BUB1B (BUB1 mitotic checkpoint serine/threonine kinase B)
- PFKL (phosphofructokinase, liver type)
- USP9Y (ubiquitin specific peptidase 9 Y-linked)
- SPDEF (SAM pointed domain containing ETS transcription factor)
- RELB (RELB proto-oncogene, NF-kB subunit)
- CADM1 (cell adhesion molecule 1)
- PWP2 (PWP2 small subunit processome component)
- TRAPPC10 (trafficking protein particle complex subunit 10)
- PPP2R1A (protein phosphatase 2 scaffold subunit Aalpha)
- USP7 (ubiquitin specific peptidase 7)
- KDM1A (lysine demethylase 1A)
- FZD7 (frizzled class receptor 7)
- UTY (ubiquitously transcribed tetratricopeptide repeat containing, Y-linked)
- PLXNB2 (plexin B2)
- NDC80 (NDC80 kinetochore complex component)
- PECR (peroxisomal trans-2-enoyl-CoA reductase)
- RAB4A (RAB4A, member RAS oncogene family)
- BACE2 (beta-secretase 2)
- GNA15 (G protein subunit alpha 15)
- MRPS18A (mitochondrial ribosomal protein S18A)
- LOC102724594 (U2 small nuclear RNA auxiliary factor 1 like 5)
- GATA2 (GATA binding protein 2)
- ATF7IP2 (activating transcription factor 7 interacting protein 2)
- DPEP1 (dipeptidase 1)
- SERPINH1 (serpin family H member 1)
- ANOS1 (anosmin 1)
- SPOCK2 (SPARC (osteonectin), cwcv and kazal like domains proteoglycan 2)
- TMEM50B (transmembrane protein 50B)

Decreased expression (27):
- HACD3 (3-hydroxyacyl-CoA dehydratase 3)
- IARS2 (isoleucyl-tRNA synthetase 2, mitochondrial)
- MSMO1 (methylsterol monooxygenase 1)
- SMC1A (structural maintenance of chromosomes 1A)
- REEP5 (receptor accessory protein 5)
- TIMP1 (TIMP metallopeptidase inhibitor 1)
- IGFBP7 (insulin like growth factor binding protein 7)
- CAPN2 (calpain 2)
- LOC124905557 (eukaryotic translation initiation factor 1A, X-chromosomal)
- KDM6A (lysine demethylase 6A)
- XPOT (exportin for tRNA)
- PUDP (pseudouridine 5'-phosphatase)
- CERS2 (ceramide synthase 2)
- TRIB3 (tribbles pseudokinase 3)
- KDM5C (lysine demethylase 5C)
- UBA1 (ubiquitin like modifier activating enzyme 1)
- RAB11A (RAB11A, member RAS oncogene family)
- HMGCR (3-hydroxy-3-methylglutaryl-CoA reductase)
- MT2A (metallothionein 2A)
- FN1 (fibronectin 1)
- TSPOAP1 (TSPO associated protein 1)
- HDHD5 (haloacid dehalogenase like hydrolase domain containing 5)
- CHMP5 (charged multivesicular body protein 5)
- TRAPPC3 (trafficking protein particle complex subunit 3)
- EMC7 (ER membrane protein complex subunit 7)
- ANPEP (alanyl aminopeptidase, membrane)
- MACIR (macrophage immunometabolism regulator)
